Set: Sapanisertib_HS-578T
Species: Homo sapiens
Database: Harmonizome dataset Tahoe Therapeutics Tahoe 100M Perturbation Atlas
Description: Sapanisertib perturbation in HS-578T cell line (Tahoe Therapeutics)
Set type: drug perturbation
Association: gene-drug perturbation associations by differential expression of gene following drug perturbation
Measurement: gene expression by RNA-seq

Increased expression (100):
IGFBP3, COL6A3, EXT1, PLOD2, VIM, CD44, SPOCK1, VEGFA, ZBTB20, GBE1, NAV1, NAV2, FNDC3B, NDRG1, KCNMA1, JARID2, NKAIN3, ZSWIM6, MYO10, CDH13, GLIS3, ITGA2, EEF2, ASPH, PTK2,
IL6, IMMP2L, AGAP1, ST3GAL1, GOLGB1, CLMP, NALF1, ASAP1, COL5A1, ENO1, CUX1, RPS8, LPP, PLEC, DCBLD2, HIVEP2, PTPRG, IGF2BP2, MBNL1, SUPT3H, RUNX1, EGFR, LRRFIP1, IFI6, RPL37A,
RBMS3, SP100, ITPR1, PICALM, HDAC9, RPL35A, UBE2E2, LIMS1, NFATC2, SLC4A7, FER, CNTN5, TRIO, ACTG1, MAGI2, SRGAP1, ARHGAP22, HM13, STC1, SEMA5A, FAM107B, RACK1, STAT1, CMIP, EGR1,
MTSS1, PSD3, PALM2AKAP2, MAP4K4, PDE10A, RABGEF1, ADAM12, TRPS1, ENO2, F3, ANO6, FOXP1, AKAP9, RPS6, FBN1, TGFBI, ZBTB38, EIF2AK2, ATP2B4, HSPA8, FAF1, MTDH, SON, EPHB1, VMP1

Decreased expression (100):
HSPA5, COL1A1, GAPDH, SPARC, COL1A2, NAMPT, ATP13A3, HSP90B1, ICAM1, TM4SF1, PABPC1, MT1X, SOD2, POSTN, CXCL8, IER3, PTMA, USP3, LMAN1, SLC39A14, ITGA5, ANXA2, ZNF292, P4HA2, ITGB1,
TMSB4X, OGA, SPAG9, CAVIN1, TFG, RAD21, FSTL1, LOX, CALU, CANX, TNFRSF10B, SRGN, SLC5A3, MARCKS, SMAD3, RIPK2, RLF, PXDN, ERO1A, UBR5, QKI, THY1, MEDAG, COL3A1, CALR,
MATR3, CSF1, CAV1, COPB2, PTP4A2, RBM39, RRBP1, SQLE, HNRNPA2B1, BHLHE40, AZIN1, RBPJ, HMGB2, SNX9, SEPTIN7, MARCHF6, SCD, ACSL3, KDM3A, GNAS, ADAM17, RASA2, HIF1A, WSB1, INSIG1,
ARRDC3, SKIC3, COL4A1, FTH1, NFIX, SLC6A6, FDFT1, PJA2, BZW1, YBX1, PRRC1, ADAM9, SLC20A1, TUBA1B, TOP2B, HELZ, AFAP1, NPEPPS, PPP2R2A, RHEB, WDR45B, FAM162A, SLC25A36, KAZN, CAMTA1
